Set: CPC006 SW948 6H-a112550.cdx-11.1
Species: Homo sapiens
Database: Enrichr library LINCS L1000 Chem Pert
Set type: genes differentially expressed after treatment with a drug or compound
Resource: https://clue.io/

Up-regulated or higher (43):
POU3F2, CCDC144A, KCNK7, LDOC1, GNAI3, NEU2, LY75, ETAA1, HTR3A, LGI1, KIF15, TRAM2, CIZ1, KCND3, LETM1, SIGLEC8, MBD3, ZNF93, TAPBPL, PATJ, NPM1, CLOCK, COCH, PRRC2C, ZRSR2,
KDM4A, PTPN21, ZYX, MOG, KIF18B, ATP6V0A1, CBLL1, PPP6R1, CTSE, CXCR4, HSPA13, ALDH6A1, PTPRC, KIAA0319, TM6SF1, KBTBD11, SPICE1, P2RY13

Down-regulated or lower (75):
COL8A1, ARRB2, PSMC6, NALF2, KAT6A, FAM120A, EPRS1, CD40, OXA1L, ERC2-IT1, DNAH17, H2AC11, ABCA2, TRIB1, CDSN, CEACAM5, BEX4, CASP2, GDI2, PRB1, COPS7B, BMP1, GNPDA1, PLPP1, CCL18,
COL5A3, CAPRIN2, CIB2, BNC2, MYDGF, CASKIN2, HHEX, DNAJC4, SINHCAF, FBXW7, EIF4A1, CACNB1, ZNF512B, HLTF, BDH2, PUM2, CRB1, CYLD, DPT, DPYD, ABCF3, AOX1, GSTZ1, HEG1, NOP14-AS1,
ARPP19, ARHGAP25, DHDDS, RRP8, JPT2, AQP1, AKR1C1, ABCE1, PVRIG, ATP1B1, CREB3L1, DHRS2, INPP1, AHNAK, SLC35F2, CHI3L1, AMIGO2, ABHD2, ADSS2, ALDH4A1, CBL, DYNC2LI1, PLXNA1, XBP1, JADE2
